Gene set: TSC1_Deficiency_GDS4572_347_mouse_Naive CD8 T cells
Species: Mus musculus (genes given as human orthologs)
Database: Harmonizome dataset GEO Signatures of Differentially Expressed Genes for Gene Perturbations
Study: GDS4572
Link: http://www.ncbi.nlm.nih.gov/geo/query/acc.cgi?acc=GDS4572
Set type: gene perturbation
Association: gene-gene associations by differential expression of gene A following perturbation of gene B
Measurement: gene expression by microarray

Increased expression (284):
ADD2, CWC15, CYP2F1, SEH1L, TMEM101, NCAPG, NMNAT2, ATG9A, UHRF1, GET1, GIMAP7, WDR62, DTX4, LZTS2, WDR12, S100G, CCDC126, DNASE1, INTS11, BAG3, ATXN1, AIFM2, UBASH3B, CKAP2L, MYO1F,
NRP2, MYB, APPBP2, IL17RE, DPP7, NAT2, RBM12, ARRDC3, CCNA2, BHLHE40, STAU2, FURIN, FBRSL1, RANBP10, IFT43, THADA, CCR9, PATL2, HEPH, TCIRG1, RNASEH2C, GNPDA1, TSPAN33, KIF3A, PLTP,
GPR179, AMOTL2, STMN1, SH3D19, TREX1, CABYR, PLAC8, OSTM1, TACR3, TOP2A, RRAGD, KRT13, ZSWIM7, NRP1, CKAP2, BNC2, OSCAR, RAB4A, CTSD, SPC25, ZNF365, SLC39A5, LILRB4, UAP1L1, ALDH3B1,
CDC25B, IGSF3, THEMIS2, ADSL, CASP1, CDCA8, RPL8, IL10RA, ADH1C, MYL10, SNAPC4, IGF2BP2, ARPP19, NAGA, CLSTN3, PRR15, ZFAND3, IGF1R, CAMP, TNFRSF4, RRM2, BIRC5, DENR, FAM163A, SEMA6B,
SLC43A1, CBX3, TAFA4, SERPINE1, LPIN2, RPL35A, ALS2, SLC22A17, MCAM, CDCA2, MSH5, HOXA5, STOML2, LYRM7, OPRD1, CCL3L3, TMEM140, SMARCE1, NUSAP1, MALL, RAD51, PTGER2, PCLAF, ACSM2A, RENBP,
TCN2, SCPEP1, KLRG1, MNS1, TRIB3, GRIA3, AQP7, SLC6A19, DAP3, FGF13, MKI67, TMEM256, EEFSEC, WDR4, TRPM1, GTSF1, MS4A6A, SYDE1, ZNF706, F2R, TBCEL, LBP, DUSP23, UBE2C, PTGES2,
OCIAD2, GSC2, PGPEP1L, SLC17A9, PLIN3, ALDH1A3, ASTN1, CDCA5, CCN6, IFIT1, SUPT7L, CKS2, ATP8A2, CA12, RIMS4, CDK1, CEP55, SRXN1, FAM221A, ST3GAL5, SLC39A12, ADA, MDFI, ZNF605, GRINA,
S100A4, CENPE, PET100, CCL4, DECR2, DUSP14, SLC5A1, HPGDS, POU2AF1, PCSK1, NIBAN1, TK1, INPP1, EDNRB, CASP4, CLYBL, FGL2, SBNO1, SYAP1, PCDH15, SMC6, SMPDL3B, PCCB, OAS1, GALE,
SRPK3, NFE2L2, RABGGTA, TMEM74B, NCLN, GARIN3, TBL2, SALL3, ANKH, HEXA, MFAP5, PADI2, REC8, CDCA3, E2F2, ZIK1, RP9, CPE, PRPF31, CYP51A1, VDAC1, TRIM41, FNDC5, LAMP2, GRN,
PIANP, ACOT7, FOXL2, MEDAG, IQCF5, GTF3C3, CXCR3, NEK4, LY96, RIPK3, OAS3, ZBTB26, SLC75A1, IPPK, CLSPN, TBC1D4, TMEM167A, TNFRSF13C, CALHM6, HCLS1, AMPD2, CA9, SV2A, LAIR1, TNK1,
NEURL2, CA2, CCNB2, VAT1, SRP9, LYN, SLC22A1, KIF22, FIGNL1, PDE2A, WWC1, S100A6, ALDH1L1, SPAG16, SALL2, ATP6V1B2, NOP53, TCF7L1, LTF, CST3, CCDC141, GPR22, NSUN4, PIK3R3, ABHD4,
ATP6V0D1, SLC66A1, PAK5, ANKRD7, LRRC40, SERP2, ECM1, ABCB1, LXN

Decreased expression (191):
PAK1, ZNF250, ZFYVE27, MAP3K8, UST, SLC26A3, ANKRD66, FRAT2, LCORL, CSTF1, MAP3K20, GGT1, ZNF628, GGT5, PPP1R15A, AMPD3, AIG1, TANC1, H1-2, TTLL11, TRIM13, HGF, CYP3A7, TP53TG5, SLC37A3,
HORMAD1, RRP1B, DGKI, DDX3X, GPRASP1, SEPTIN4, EXOC1, GABRA3, CTSE, SMIM8, TRO, TSHZ2, SMIM1, BCOR, SELENOO, MAGEE1, DTWD2, ECSCR, CFAP263, POMT1, SNX9, TMEM134, CELSR1, NMUR2, MAFF,
DHRS11, SP5, NDUFAF3, CD69, OGT, TPK1, ZMAT1, SYTL2, OLFM2, MEX3C, MIPEP, DUSP1, IL11, TMEM63A, IGFBP4, PRPF3, POFUT3, PLXDC2, SORT1, RBBP6, RGS1, FGFBP3, AKAP4, APP, MAPKAPK2,
IL6ST, TRIM9, AATF, SLC35G1, PM20D1, KDM6A, MARK1, PRKRA, CORO2A, APAF1, CD86, PRSS12, MS4A8, CDH22, CD9, KIAA1217, MLXIPL, MTG1, RAMP3, APPL2, MCOLN3, GRSF1, EPRS1, CRLF2, VSTM2L,
IL4R, SLC25A42, STX5, SIK2, GUCY1B1, BAMBI, TCP11L2, PPARA, RASL11B, GALNT11, PAPPA, CXXC5, PIGV, GNAI1, ARHGAP5, PROS1, TNFRSF18, VPS51, PHACTR4, DCTD, CAMKK1, ETS2, RHEBL1, PFN2, AAMP,
RHOA, ABL1, BAZ2A, TMTC4, RSL24D1, EIF2AK4, BRD9, UBXN10, RARG, SCG5, RHOB, RGS11, DLG3, ANXA10, SPRED3, CPSF4, CPD, EPSTI1, TAF4, FAIM, MARCHF3, GPATCH11, FEM1A, SLC20A1, JUN,
FTSJ3, TNFAIP3, FGD6, NSG2, TIMM17B, TTYH2, TTC28, IRF6, DUSP6, VPS11, MYH2, SLC16A5, SACK1E, KHDC1L, CD160, CST6, USP2, ZSCAN18, PDE1C, AMIGO2, SGK1, RCN3, TMPO, ROS1, SLC38A10,
EFNB2, TENT5A, SLC6A17, LOXL1, TMEM88, PGK2, ARL14EP, ADCY7, B3GALNT1, DNAJB9, ERICH6B, FUT9, VDAC2, PIM3, TNK2, SIRT5
